Organism: Homo sapiens
Source: Harmonizome dataset LINCS L1000 CMAP Signatures of Differentially Expressed Genes for Small Molecules
Set type: small molecule perturbation
Association: gene-small molecule associations by differential expression of gene following small molecule perturbation
Measurement: gene expression by L1000 assay

Increased expression (57):
1060P11.3, AARS1, ACKR1, AHNAK2, AKR1C1, AKR1C2, ALDH3A2, ASS1, ATF3, ATP9A, CHRDL1, CLU, COQ8A, CST3, CSTA, CTTN, DHRS3, DPT, F13A1, FHL1, HPCAL1, INSIG1, ISLR, KLF2, KLF4,
KRT18, LCN2, LPIN1, MAP4K4, MLPH, MT1E, NQO1, NUPR1, PCK2, PHGDH, PHYH, PITX1, PLA2G2A, PLAC8, PPL, PRDX2, PSMF1, PYCR1, RAB2A, RAMP1, RAP1GAP, RBP4, RNASE1, S100A11, S100A14,
SELENBP1, SFN, STEAP3, TACSTD2, TFPI, TIPARP, TSC22D3

Decreased expression (49):
- GOLGA8A (golgin A8 family member A)
- TARP (TCR gamma alternate reading frame protein)
- NTRK2 (neurotrophic receptor tyrosine kinase 2)
- GNPTAB (N-acetylglucosamine-1-phosphate transferase subunits alpha and beta)
- TFPI2 (tissue factor pathway inhibitor 2)
- LPCAT1 (lysophosphatidylcholine acyltransferase 1)
- H2BC8 (H2B clustered histone 8)
- TMEM158 (transmembrane protein 158)
- SLC16A1 (solute carrier family 16 member 1)
- TMSB15A (thymosin beta 15A)
- NID2 (nidogen 2)
- DPP4 (dipeptidyl peptidase 4)
- CYBA (cytochrome b-245 alpha chain)
- TPD52 (tumor protein D52)
- TARBP1 (tRNA guanosine 2 -O-methyltransferase TARBP1)
- GREM1 (gremlin 1, DAN family BMP antagonist)
- NETO2 (neuropilin and tolloid like 2)
- RTN2 (reticulon 2)
- FN1 (fibronectin 1)
- CD40 (CD40 molecule)
- LXN (latexin)
- TMEM47 (transmembrane protein 47)
- CDK2 (cyclin dependent kinase 2)
- SWAP70 (switching B cell complex subunit SWAP70)
- PTHLH (parathyroid hormone like hormone)
- CWH43 (cell wall biogenesis 43 C-terminal homolog)
- STOM (stomatin)
- CD177 (CD177 molecule)
- XIST (X inactive specific transcript)
- MYBL1 (MYB proto-oncogene like 1)
- LOC100272216
- DCT (dopachrome tautomerase)
- ADM (adrenomedullin)
- LUM (lumican)
- PPBP (pro-platelet basic protein)
- PRAME (PRAME nuclear receptor transcriptional regulator)
- ABCC4 (ATP binding cassette subfamily C member 4 (PEL blood group))
- TMEM255A (transmembrane protein 255A)
- PLAGL1 (PLAG1 like zinc finger 1)
- EDNRB (endothelin receptor type B)
- G3BP1 (G3BP stress granule assembly factor 1)
- PBX3 (PBX homeobox 3)
- CEP15 (centrosomal protein 15)
- PTP4A1 (protein tyrosine phosphatase 4A1)
- SLC4A4 (solute carrier family 4 member 4)
- PDE4B (phosphodiesterase 4B)
- UBE2A (ubiquitin conjugating enzyme E2 A)
- CD44 (CD44 molecule (IN blood group))
- CEACAM1 (CEA cell adhesion molecule 1)

Gene set: BRD-K08878345_MLS-0075347.0001_A549_24.0_h_10.0_um
